CPC006 HEPG2 6H-BRD-K86574132-48.0
Homo sapiens, Enrichr library LINCS L1000 Chem Pert

Set type: genes differentially expressed after treatment with a drug or compound
Resource: https://clue.io/

Up-regulated or higher (58):
CCL19, AURKA, CAPN10, ERGIC3, DSP, BCKDK, NPAS2, LAP3, CARMIL1, SLC5A6, EIF4B, BCLAF1, ZSCAN18, STX1A, DKK3, ZWILCH, AASS, XPO7, NPBWR2, PPP1CA, LAMC3, ZWINT, BCL10, ZSCAN2, ZSWIM1,
GPRASP3, RARB, NALF2, HEMK1, PYY, ITCH, KCND3, SNTB2, NUCB2, CA14, ATP5PF, ZSCAN5A, ZXDB, ADH5, CHD7, ARL6IP1, CASP10, DNTTIP2, NPTN, ZXDC, GLP2R, APBB2, CHD8, AAK1, RBM6,
IL16, CA4, BCL7A, HDAC6, UTP14A, ELK4, CACFD1, EIF1AX

Down-regulated or lower (38):
- ZNRF4 (zinc and ring finger 4)
- ZRSR2 (zinc finger CCCH-type, RNA binding motif and serine/arginine rich 2)
- ZNF839 (zinc finger protein 839)
- OR10J1 (olfactory receptor family 10 subfamily J member 1)
- ZNF84 (zinc finger protein 84)
- CYP51A1 (cytochrome P450 family 51 subfamily A member 1)
- ENSA (endosulfine alpha)
- CDC16 (cell division cycle 16)
- ZSCAN16 (zinc finger and SCAN domain containing 16)
- ZZZ3 (zinc finger ZZ-type containing 3)
- ASGR1 (asialoglycoprotein receptor 1)
- ABCE1 (ATP binding cassette subfamily E member 1)
- C3 (complement C3)
- CEP68 (centrosomal protein 68)
- ENOPH1 (enolase-phosphatase 1)
- HMBS (hydroxymethylbilane synthase)
- ZNF93 (zinc finger protein 93)
- CLU (clusterin)
- ITIH4 (inter-alpha-trypsin inhibitor heavy chain 4)
- POLR1HASP (POLR1H antisense, pseudogene)
- ZYX (zyxin)
- DR1 (down-regulator of transcription 1)
- MIA2 (MIA SH3 domain ER export factor 2)
- PCLAF (PCNA clamp associated factor)
- FTSJ1 (FtsJ RNA 2'-O-methyltransferase 1)
- ANAPC5 (anaphase promoting complex subunit 5)
- SLC19A4P (solute carrier family 19 member 4, pseudogene)
- ZSCAN12 (zinc finger and SCAN domain containing 12)
- FSD1 (fibronectin type III and SPRY domain containing 1)
- ZP2 (zona pellucida glycoprotein 2)
- ZZEF1 (zinc finger ZZ-type and EF-hand domain containing 1)
- COG7 (component of oligomeric golgi complex 7)
- KRIT1 (KRIT1 ankyrin repeat containing)
- TUBB6 (tubulin beta 6 class V)
- CNIH1 (cornichon family member 1)
- SCRN1 (secernin 1)
- ZNHIT1 (zinc finger HIT-type containing 1)
- CSGALNACT2 (chondroitin sulfate N-acetylgalactosaminyltransferase 2)
